Genes Up-Regulated In Expression In Cortex Of 7 Mon BACHD-deltaN17 HD Mice GSE64386
Homo sapiens, Enrichr library HDSigDB Human 2021

Study: GSE64386
Set type: gene signatures collected for Huntington's disease research
Resource: https://www.hdinhd.org/

Genes (95):
- ABCA7 (ATP binding cassette subfamily A member 7)
- ACOT7 (acyl-CoA thioesterase 7)
- ACY3 (aminoacylase 3)
- AFF1 (ALF transcription elongation factor 1)
- AIDA (axin interactor, dorsalization associated)
- ANLN (anillin, actin binding protein)
- BAHCC1 (BAH domain and coiled-coil containing 1)
- BARX1 (BARX homeobox 1)
- BEX1 (brain expressed X-linked 1)
- BEX2 (brain expressed X-linked 2)
- BEX4 (brain expressed X-linked 4)
- BRF2 (BRF2 general transcription factor IIIB subunit)
- CBX8 (chromobox 8)
- CCT3 (chaperonin containing TCP1 subunit 3)
- CD82 (CD82 molecule)
- CDC37L1 (cell division cycle 37 like 1, HSP90 cochaperone)
- CDHR1 (cadherin related family member 1)
- CIB2 (calcium and integrin binding family member 2)
- COPG1 (coat protein complex I subunit gamma 1)
- CPNE4 (copine 4)
- CPNE6 (copine 6)
- DENND2B (DENN domain containing 2B)
- DYRK1B (dual specificity tyrosine phosphorylation regulated kinase 1B)
- ECHDC2 (enoyl-CoA hydratase domain containing 2)
- EIF4E3 (eukaryotic translation initiation factor 4E family member 3)
- EN2 (engrailed homeobox 2)
- ENPP6 (ectonucleotide pyrophosphatase/phosphodiesterase 6)
- F2R (coagulation factor II thrombin receptor)
- FAF1 (Fas associated factor 1)
- FAM50A (family with sequence similarity 50 member A)
- FBL (fibrillarin rRNA 2'-O-methyltransferase)
- FKBP14 (FKBP prolyl isomerase 14)
- FLOT1 (flotillin 1)
- FMO1 (flavin containing dimethylaniline monoxygenase 1)
- GBX2 (gastrulation brain homeobox 2)
- GGACT (gamma-glutamylamine cyclotransferase)
- GNAS (GNAS complex locus)
- GNG4 (G protein subunit gamma 4)
- GSPT2 (G1 to S phase transition 2)
- HAP1 (huntingtin associated protein 1)
- HEXIM1 (HEXIM P-TEFb complex subunit 1)
- HOXB5 (homeobox B5)
- HOXC6 (homeobox C6)
- HSP90AB1 (heat shock protein 90 alpha family class B member 1)
- HSP90AB3P (heat shock protein 90 alpha family class B member 3, pseudogene)
- HSPB3 (heat shock protein family B (small) member 3)
- ITGB4 (integrin subunit beta 4)
- JMJD6 (jumonji domain containing 6, arginine demethylase and lysine hydroxylase)
- KIZ (kizuna centrosomal protein)
- MAST1 (microtubule associated serine/threonine kinase 1)
- MEIS1 (Meis homeobox 1)
- MNS1 (meiosis specific nuclear structural 1)
- MSRB2 (methionine sulfoxide reductase B2)
- NCDN (neurochondrin)
- NOD1 (nucleotide binding oligomerization domain containing 1)
- NQO2 (N-ribosyldihydronicotinamide:quinone dehydrogenase 2)
- ONECUT2 (one cut homeobox 2)
- PDCD2 (programmed cell death 2)
- PMM2 (phosphomannomutase 2)
- PNMA3 (PNMA family member 3)
- POU4F1 (POU class 4 homeobox 1)
- PRMT2 (protein arginine methyltransferase 2)
- PRPS1 (phosphoribosyl pyrophosphate synthetase 1)
- PSIP1 (PC4 and SRSF1 interacting protein 1)
- PSME1 (proteasome activator subunit 1)
- PTPRO (protein tyrosine phosphatase receptor type O)
- RASGRF1 (Ras protein specific guanine nucleotide releasing factor 1)
- RBM28 (RNA binding motif protein 28)
- REM2 (RRAD and GEM like GTPase 2)
- RIT2 (Ras like without CAAX 2)
- RNPEP (arginyl aminopeptidase)
- RPRM (reprimo, TP53 dependent G2 arrest mediator homolog)
- SAMD14 (sterile alpha motif domain containing 14)
- SKAP2 (src kinase associated phosphoprotein 2)
- SLC25A38 (solute carrier family 25 member 38)
- SMOC1 (SPARC related modular calcium binding 1)
- SOSTDC1 (sclerostin domain containing 1)
- SPSB1 (splA/ryanodine receptor domain and SOCS box containing 1)
- SRSF12 (serine and arginine rich splicing factor 12)
- SUMF2 (sulfatase modifying factor 2)
- SYNGR3 (synaptogyrin 3)
- TAL1 (TAL bHLH transcription factor 1, erythroid differentiation factor)
- TMEM43 (transmembrane protein 43)
- TPM3 (tropomyosin 3)
- TRMT2B (tRNA methyltransferase 2B)
- TWIST1 (twist family bHLH transcription factor 1)
- TXNRD2 (thioredoxin reductase 2)
- VWC2L (von Willebrand factor C domain containing 2 like)
- WDR6 (WD repeat domain 6)
- WT1 (WT1 transcription factor)
- WTIP (WT1 interacting protein)
- XPA (XPA, DNA damage recognition and repair factor)
- ZC3H10 (zinc finger CCCH-type containing 10)
- ZFHX3 (zinc finger homeobox 3)
- ZNF764 (zinc finger protein 764)
